# c-Kit-IN-1_A498

Organism: Homo sapiens
Source: Harmonizome dataset Tahoe Therapeutics Tahoe 100M Perturbation Atlas
Set type: drug perturbation
Association: gene-drug perturbation associations by differential expression of gene following drug perturbation
Measurement: gene expression by RNA-seq

c-Kit-IN-1 perturbation in A498 cell line (Tahoe Therapeutics)

Increased expression (100):
NAMPT, IGFN1, CXCL8, KCNMA1, CREB5, PAX8, MYH9, FRMD5, GPC6, EXT1, PALM2AKAP2, FAT1, NAV2, DLG1, IMMP2L, FNDC3B, DCBLD2, NRIP1, PTK2, PDE4D, COG5, ATP2B1, SAMD4A, VCL, VPS13B,
PLOD2, OSBPL3, CHST11, ANK2, LHFPL2, LPP, ATP13A3, FMNL2, SPTBN1, PRKDC, PDLIM5, MACF1, ASPH, KMT2C, HIVEP2, TRIO, APP, MSR1, TLE4, HNRNPA2B1, CYRIB, ANKRD11, ZFAND3, LRRC49, UBE2E2,
MPRIP, ST3GAL1, GLIS3, FAR1, ENAH, TARS1, WDR43, NF1, NRG1, KIF21A, LRRFIP1, SLC7A11, EIF3E, DIAPH3, OLA1, GLS2, GARS1, HNRNPU, ANO10, ACTN4, TUSC3, SEPTIN9, RNF216, ABTB2, PALS2,
TXNRD1, ECPAS, ASAP1, AHCTF1, DGKI, SLTM, PRAG1, OGT, TSC22D2, NUFIP2, PDGFC, PRRC2C, TSHZ2, KYNU, CDC42BPA, IGF2BP3, LYN, IPO7, PCSK5, UBA6, AGAP1, NAV3, METTL15, NIBAN1, PIP4K2A

Decreased expression (100):
- VIM (vimentin)
- IGFBP3 (insulin like growth factor binding protein 3)
- FRMD4A (FERM domain containing 4A)
- SERPINE1 (serpin family E member 1)
- SPARC (secreted protein acidic and cysteine rich)
- GAPDH (glyceraldehyde-3-phosphate dehydrogenase)
- RPS6 (ribosomal protein S6)
- NDRG1 (N-myc downstream regulated 1)
- HSP90B1 (heat shock protein 90 beta family member 1)
- AKR1B1 (aldo-keto reductase family 1 member B)
- P4HB (prolyl 4-hydroxylase subunit beta)
- FTL (ferritin light chain)
- ZCCHC7 (zinc finger CCHC-type containing 7)
- B2M (beta-2-microglobulin)
- PTMA (prothymosin alpha)
- UBC (ubiquitin C)
- POTEF (POTE ankyrin domain family member F)
- HLA-B (major histocompatibility complex, class I, B)
- PKM (pyruvate kinase M1/2)
- HSPB1 (heat shock protein family B (small) member 1)
- TAX1BP1 (Tax1 binding protein 1)
- CTSD (cathepsin D)
- AKAP9 (A-kinase anchoring protein 9)
- TPM4 (tropomyosin 4)
- PABPC1 (poly(A) binding protein cytoplasmic 1)
- FTH1 (ferritin heavy chain 1)
- GDF15 (growth differentiation factor 15)
- MYADM (myeloid associated differentiation marker)
- RPS5 (ribosomal protein S5)
- MDM2 (MDM2 proto-oncogene)
- RB1CC1 (RB1 inducible coiled-coil 1)
- PFN1 (profilin 1)
- TRAM1 (translocation associated membrane protein 1)
- LITAF (lipopolysaccharide induced TNF factor)
- HBP1 (HMG-box transcription factor 1)
- RICTOR (RPTOR independent companion of MTOR complex 2)
- CAVIN1 (caveolae associated protein 1)
- DSTN (destrin, actin depolymerizing factor)
- GCC2 (GRIP and coiled-coil domain containing 2)
- RSL1D1 (ribosomal L1 domain containing 1)
- TPT1 (tumor protein, translationally-controlled 1)
- SPDYA (speedy/RINGO cell cycle regulator family member A)
- TFPI (tissue factor pathway inhibitor)
- RPL19 (ribosomal protein L19)
- PLK2 (polo like kinase 2)
- RPS8 (ribosomal protein S8)
- P3H2 (prolyl 3-hydroxylase 2)
- EIF1 (eukaryotic translation initiation factor 1)
- TGM2 (transglutaminase 2)
- ARL6IP1 (ARL6 interacting reticulophagy regulator 1)
- MTPN (myotrophin)
- RPS27A (ribosomal protein S27a)
- SBF2 (SET binding factor 2)
- TUBA1B (tubulin alpha 1b)
- RPL12 (ribosomal protein L12)
- RHEB (Ras homolog, mTORC1 binding)
- CP (ceruloplasmin)
- NR3C1 (nuclear receptor subfamily 3 group C member 1)
- NUB1 (negative regulator of ubiquitin like proteins 1)
- TNRC6B (trinucleotide repeat containing adaptor 6B)
- FBXO32 (F-box protein 32)
- RPS13 (ribosomal protein S13)
- MTDH (metadherin)
- HDGF (heparin binding growth factor)
- RPS2 (ribosomal protein S2)
- RPL37A (ribosomal protein L37a)
- DNAJA1 (DnaJ heat shock protein family (Hsp40) member A1)
- S100A6 (S100 calcium binding protein A6)
- RNF220 (ring finger protein 220)
- KLHL24 (kelch like family member 24)
- PLIN2 (perilipin 2)
- RPL8 (ribosomal protein L8)
- TOP2A (DNA topoisomerase II alpha)
- CHCHD2 (coiled-coil-helix-coiled-coil-helix domain containing 2)
- AUH (AU RNA binding methylglutaconyl-CoA hydratase)
- SOD2 (superoxide dismutase 2)
- RPL31 (ribosomal protein L31)
- HMGA1 (high mobility group AT-hook 1)
- UGCG (UDP-glucose ceramide glucosyltransferase)
- BAZ2A (bromodomain adjacent to zinc finger domain 2A)
- RALA (RAS like proto-oncogene A)
- SDCBP (syndecan binding protein)
- TTC3 (tetratricopeptide repeat domain 3)
- ADM (adrenomedullin)
- TIMP2 (TIMP metallopeptidase inhibitor 2)
- CALR (calreticulin)
- CALD1 (caldesmon 1)
- RPLP2 (ribosomal protein lateral stalk subunit P2)
- RAB2A (RAB2A, member RAS oncogene family)
- STOM (stomatin)
- RPS23 (ribosomal protein S23)
- TPM1 (tropomyosin 1)
- TFPI2 (tissue factor pathway inhibitor 2)
- PDIA3 (protein disulfide isomerase family A member 3)
- LMAN1 (lectin, mannose binding 1)
- TGFBI (transforming growth factor beta induced)
- PNPLA8 (patatin like domain 8, phospholipase A2)
- TLN1 (talin 1)
- ABCA1 (ATP binding cassette subfamily A member 1)
- HELZ (helicase with zinc finger)
